# TRIO knockdown 96h HT29

Organism: Homo sapiens
Source: Enrichr library L1000 Kinase and GPCR Perturbations
Set type: genes differentially expressed after knockdown, knockout, mutation or overexpression of the named gene
Resource: https://clue.io/

Up-regulated or higher (300):
ABCC5 ABCD4 ABHD18 ACSM1 ADAM22 ADAM8 ADD1 AGO1 ANKRD13C-DT ANKRD7 ANXA11 ARCN1 ARL4D ASPSCR1 ATP5PO ATP6V0A2 ATRAID AVEN B3GAT3 BCAM BIRC2 BIRC3 BRD3 BRSK2 BTN2A3P
BTRC C16orf95 CALCB CAPN1 CAPRIN2 CBFA2T2 CBX2 CCDC57 CCN1 CCT6B CD68 CDS1 CFAP44 CHST11 CIB1 CKAP5 CLN6 CLTC CMKLR2 CNOT8 COA4 COLGALT2 COPE COPS7B CPLANE2
CPLX2 CREM CRIPT CROCCP3 CRX CSF3 CXCL5 CYP2R1 DBF4 DCAF13 DDX21 DDX51 DEAF1 DELEC1 DHDDS DHX34 DIDO1 DLG3 DNAJC16 DPAGT1 DPEP2 DTNB DUSP14 EGR4 EIF4EBP1
EIF4H ERAL1 ERCC2 ERF ERGIC2 ERO1A FAF2 FAM193A FAM53B FASTKD2 FBXO22 FBXW11 FGF8 FIP1L1 FLJ11710 FLJ42627 FOXC1 FTL GABARAPL3 GARNL3 GAS8-AS1 GHRHR GLRA1 GNG3 GPATCH3
GPX7 GRIK1 GSPT2 GTF2F2 GUK1 GYPE H1-1 H2AC13 H2AC15 HARS2 HCFC1 HCG4 HECTD4 HK2 HLA-C HLCS HMGXB4 HNRNPA0 HNRNPH1 HNRNPK HOXC8 HPS1 HS2ST1 HTR1A ICAM4
IFNGR1 IGH IGLV1-40 IGSF1 IKZF5 IL5RA INPP4A KAZALD1 KDM5B KIR2DL1 KLF5 KLF6 KLRC3 KPNA1 LAG3 LILRP2 LLPH LOC100272228 LOC100287483 LPAL2 LRIT1 LRRC1 LUC7L3 LY9 LYPLA2P1
LYRM1 LZTS1 MAGEC1 MAMLD1 MAP3K9 MAST2 MEP1B METRN METTL8 MLC1 MRM1 MROH9 MRPS18C MTO1 MTSS2 MYH3 MYLK N4BP3 NABP1 NCR2 NIP7 NLK NLRX1 NMUR1 NOL12
NOTCH2NLA NOX3 NPHP4 NPY4R NR3C1 NRF1 OGT OPRM1 OR1D2 OR7A17 OSTM1 P4HA1 P4HA2 PAICS PDE6A PDPN PEX16 PHLPP1 PIGB PIK3R4 PKD1P1 PKD2L2 PKNOX1 PLCE1 PNN
POU4F3 POU6F1 PPIE PPIEL PPP1R3D PRELID3B PRKCG PRKD1 PRKDC PSPH PTPN6 PTPRC RAB6A RABIF RAG1 RASAL2 RBPJL RELB RFC1 RND2 RNF17 RNPS1 RPAP1 RPL12 RPL13
RPL7A RPN1 RPS26 RRAGD RXRG SCN7A SDHB SEC14L4 SERPINB4 SETBP1 SHMT1 SLC10A1 SLC25A44 SLC35A5 SLC5A7 SLC6A2 SLC9A7 SLPI SMARCA4 SNCG SNHG20 SNRPC SNTG2 SPIDR ST14
ST3GAL5 STAMBP STK26 STK32B SUV39H1 SYNPO TAF1A TAS2R13 TAS2R14 TBC1D22B TEX28 TLL2 TMED10 TMEM267 TMEM59L TMLHE TNNT2 TPRA1 TRAP1 TRBC2 TREH TRGV5 TRIM27 TRIT1 TRMT112
TSPYL2 TTC3 TUBA1B UBR4 UPK3B USP24 USP36 USP49 VAMP5 VSTM4 WDCP WDR12 WDR62 WNT8B YAF2 YARS1 YIPF1 ZC3H15 ZCCHC14 ZMYND8 ZNF227 ZNF44 ZNF551 ZNF614 ZNF675

Down-regulated or lower (300):
FN1 ABCC8 LRRC15 PKDREJ S100A3 ZNF93 MZT2A ALOX5 TBCA TWF2 DPY19L4 KLHL24 ACAT2 MAPT TAF6L CCNT2 LBR UBE2D1 HFE ZWINT TREX2 COL4A1 HOMER2 CDC25B MICAL3
UEVLD CSTF2 MAP2K7 NOCT SLC25A1 LYPLA1 SIGLEC9 MLYCD ATG12 FBXL18 AFF4 DNMT3L DDR1-DT CD4 DES ZMAT4 DIO3 ACTR5 SLC38A6 GSTT2 RGS6 FAN1 PDK2 MYO3A CNTNAP2
S1PR1 GIPR DNAJC17 TJP1 LOC100131825 MPC2 CLEC4M RAB31 ADTRP CD2AP PNLIPRP2 KIAA0509 HTR3B PLEK2 TMEM143 AVPR1B PACS1 IFNAR1 EPS8L3 PAPOLA MTOR APPBP2 FEZF2 PCDHA5 ZNF16
CRYBB1 NXPE4 GJA5 COL7A1 DDX1 TRPA1 TMEM74B PTK7 PDPR EEF2 ZNF3 OXA1L SEC24D LFNG SGPL1 ZNF287 VPS16 FDX1 MAPKAPK2 ARHGAP45 REEP2 GSTZ1 CNGB3 DUSP21 DSCR4
BET1L SPIN2A ABTB2 FETUB ABCC1 CUL3 GPR176 ARHGEF15 PRR34 NHLH2 RASSF9 KSR1 NFKBIL1 KLHDC2 HTR1D ZCCHC10 NKX2-5 CRHR2 MOGAT2 NAT1 PAOX SMPDL3B DCLK1 SH3GLB1 BUB3
FBXO21 RAN ARMCX4 PITX3 SRGAP2 CDKN2A DDX43 SEC61B EFCAB14 TRIP11 USB1 SLC22A4 MAPK11 IL12RB1 GAB1 ABCF2 PSMC5 EIF1 YTHDC2 TTC22 STK11 APOM VWA7 R3HCC1L CYB561
SLC28A2 BICD1 KCNC4 CACNA1H NAA80 OAZ3 IAPP SHPK GLB1L SCAND2P TMEFF1 STUM EN1 ZNF711 RPRD1A CSF1R HYOU1 UNC5B TMEM50A AFDN LILRA3 ANXA5 MYO1A TAS2R3 ERN1
HLA-DOA TM4SF5 PPIL6 DOK3 SFRP1 PDCD1 CTNNA3 LSM5 RASA3 OR2F1 ARHGDIA NYNRIN NIT1 PGRMC1 FCER1G BNIP3 CTSV GSTCD LRP10 KLF4 DSCC1 PDAP1 TAL1 KIR2DL3 SOX18
TMSB15B SNRPD3 OMP CLEC1B RHOA RPL27 NLRP2 PNPLA3 LIPG GNPDA1 SP1 COX7A2L BICD2 TRPC4AP SRSF3 CREB1 C19orf53 RNH1 MTUS1 CALCRL KCNE2 MRM2 FAM32A IQSEC2 GPR31
ZNF813 PSG9 LRP12 UBXN4 CPA3 FOXA2 GPR3 RSPH6A PCSK5 RWDD2A TFEC GLRA2 IRS4 SYPL1 MRGBP ANKFY1 SLCO1B1 GYPC HHLA1 GTF3C4 MLN SEMG1 PSMC1 DNASE1L2 PRRX2
PRPSAP2 AGGF1 CLSTN3 IFNA14 PPY2P PCDHB1 ST6GALNAC2 FASTK C1QA EPHX3 EGOT R3HDM4 ALOX12P2 TUB ZNF484 TFE3 DAGLA ZNF221 MOCS1 KCNQ1 ODAD2 VSX1 VPS37A GPR27 JTB
CXCL11 PHTF2 HADHA KCNC1 HDAC7 LPAR4 VEGFC PLPPR3 AVPR1A HDGFL3 BTBD2 RNF208 MRNIP NPDC1 OTOF FZR1 CYFIP1 SCARB1 CTDP1 COPS5 SNX29P2 SOX2 CD300C HADH GPR63
